# Hmga2 Long-Term Engraftment Myelo-Erythroid GSE107594 1

Organism: Homo sapiens
Source: Enrichr library RNAseq Automatic GEO Signatures Human
Set type: genes differentially expressed between conditions of a GEO RNA-seq study

Up-regulated or higher (250):
ABCC4, ABHD16A, ABHD2, AC006011.4, AC093616.4, ACSM3, ACTB, ADAMTS3, ADD2, AL109923.1, ALAS2, ALDH3B1, ALG12, ALOX5, AMMECR1, ANK1, ANKHD1, ANKRD61, AP2B1, APBA2, ARHGEF12, ARHGEF7, ASAP1, ATP11A, ATP1B2,
ATP6V0E1, BIRC6, BLTP1, BLVRB, BPTF, C3, CABP7, CAMK1D, CASTOR1, CBLL1, CCNB2, CCND3, CD14, CD2, CD24, CDH1, CEMIP2, CLC, CLCN4, CMIP, CNRIP1, COX7B, CREB5, CSNK2B, CST3,
CTBP2, CTD-2021K4.1, CTNNA1, CTSB, CTSL, CTSZ, CTTNBP2, CXCR4, CYBB, CYTL1, DAAM1, DAG1, DHRS11, DHX32, DIAPH1, DLC1, DNAJA4, DNAJC6, EEF1A1P13, EEF1A1P9, EHD3, EIF3CL, EMP3, EPB41, ERMAP,
ERMARD, F2R, F2RL2, FAM171A1, FAM178B, FAM20B, FANCI, FBLN2, FBN1, FCRL1, FITM2, FKBP15, FKBP1B, FOXO3, FPR1, FPR3, FRRS1, FTH1, FXN, FZD3, GABBR1, GALC, GALNT5, GARS1, GCLC,
GCSHP5, GDI1, GNAI2, GNB1, GP1BA, GPX3, GUCD1, GYPB, GYPE, HBA1, HBA2, HBB, HBBP1, HBD, HBE1, HBG1, HBG2, HBZ, HDAC7, HEPH, HES6, HMBOX1, HMGA2, HP, ICAM2,
IFITM3, IGF2BP2, IGFBP5, IL33R, IL7R, INKA2, KEL, KSR1, LAMTOR5, LEPR, LILRB3, LOC102724594, LRRC7, LRRC8D, LTBP1, LYZ, MAPDA, MARCHF1, MARK3, MBOAT1, MED18, MED24, MEIS1, MICAL2, MMP12,
MORC3, MORC4, MRC1, MYH10, MYL4, MYO1D, NACA3P, NDUFA9, NET1, NFIA, NIPBL, NME1, NSF, NUP37, PAK1, PCYT1B, PDCD6, PDLIM1, PDP2, PDXDC2P, PICALM, PIK3R6, PINK1, PITPNB, PJVK,
PKLR, PLAG1, PLCXD1, PLXNC1, PPM1D, PPP2CA, PPP2CB, PROS1, PTGDR2, PTP4A2, RAB6B, RABGAP1, RGS16, RHAG, RHEX, RP11-466H18.1, RPL17, RPL39, RPL41P2, RPLP0P6, RSAD2, S100A6, SACK1A, SACK1D, SAP130,
SELENBP1, SERPINA1, SF3A1, SHISA7, SLAMF6, SLC18A2, SLC22A23, SLC25A4, SLC31A1, SLC40A1, SLC43A3, SMN2, SPTA1, SPTB, SRPRA, STARD5, STARD8, STEAP3, STEAP4, STON2, SULT1A3, SUPV3L1, SYMPK, TAL1, TANC1,
TFDP2, TGM2, THBS1, TIMP3, TLCD4, TMEM222, TMEM245, TMEM52, TMEM63B, TNFSF9, TPM1, TRIB2, TXNDC5, UBE2F-SCLY, UBE2T, UGGT1, VCAN, VHL, VPS53, WDR1, WIPI1, WSB1, YOD1, ZNF207, ZNF318

Down-regulated or lower (250):
ABTB2, AC010970.2, AC012314.1, AC012314.2, AC012314.3, AC012314.4, AC012314.5, AC012314.6, ACKR3, ADGRG3, AIF1, ALKBH6, ALKBH7, ANGPTL6, ANKRD12, ANKRD30BL, ATP5F1D, ATP5MC2, ATP9A, AURKAIP1, BAALC, BBLN, BST2, BUD23, C11orf98,
C1orf159, C1QTNF4, C6orf47, C9orf43, CAT, CCDC85B, CD200, CD38, CD99, CDC26, CDKN1B, CENPA, CFAP36, CHAC1, CIAO3, CLDN10, CMAHP, COA6, CTSG, CYBA, DNAAF11, DNAJB11, DNAJC15, DTYMK, DYNC2I2,
ECE2, ECM1, EGFL7, ELANE, ELOF1, EMB, EML2, ESR1, EVA1B, EXOSC3, FAHD2CP, FAM169A, FBXL19, FKBP2, FLT3, FOSL2, FRAT2, FTL, FUT7, GADD45GIP1, GALNT7, GBP2, GFI1, GLMP, GNG11,
GPA33, GSTP1, H1-1, H1-10, H1-2, H1-3, H1-4, H1-5, H2AC11, H2AC13, H2AC14, H2AC15, H2AC16, H2AC21, H2BC13, H2BC20P, H3C11, H3C12, H3C2, H3C6, H4C9, HDDC3, HERC3, HLF, HOPX,
HOXA10, HS3ST3B1, HSH2D, IGFBP2, IGFBP7, IGHD, IGHM, IGLL1, IL15RA, IL6R, IMPA2, IRF5, IRF8, ISCA2, ISY1, ITM2B, ITPA, JUNB, KBTBD11, KCTD18, KLHL7, LSM4, LYL1, MACROH2A2, MATK,
MDP1, MED9, METTL26, MICOS13, MIS18A, MIX23, MRPL12, MRPL23, MRPL41, MRPL57, MRPS28, MXD3, MZB1, MZT2A, MZT2B, NAA38, NDUFAF2, NDUFB7, NDUFC2, NEURL1B, NKAPD1, NOP53, NRG4, NUBP2, NUDT8,
OAZ1, PALM, PARD3, PGLS, PMVK, POMC, PRR5L, PRRT3, PRSS57, PTPRCAP, PYCARD, RABAC1, RBIS, RBPMS, RCE1, REX1BD, RNASEH2C, RNF150, RP1-130H16.18, RP11-763B22.3, RP11-864I4.1, RP5-864K19.6, RPL13, RPL18, RPL18A,
RPL27A, RPL35, RPL9, RPL9P8, RPS15, RPS19BP1, RPS25, RPS2P5, RPS9, RSL1D1, SCAND1, SDK2, SEC11C, SEMA3A, SERPINB1, SHROOM4, SLC17A9, SLC22A4, SLC25A39, SLC2A5, SLC35D1, SLC35H1, SLCO4C1, SMIM24, SMIM3,
SOCS2, SORL1, SPINK2, SPNS2, SPNS3, SQLE, SRSF1, SSBP4, ST18, SYTL1, TASL, TCEAL8, TDRD3, TFB2M, TFPT, TM9SF1, TMEM160, TMEM167B, TMEM71, TNFRSF18, TNFRSF1A, TNFSF12-TNFSF13, TNFSF13B, TNFSF15, TNFSF4,
TNRC18, TRIM3, TSPAN7, TSR3, TSTD1, TTC7A, UBXN6, UQCC2, UQCR11, USP41P, XBP1, YDJC, ZCRB1, ZCWPW1, ZER1, ZFAND2B, ZFP36L2, ZGPAT, ZNF277, ZNF394, ZNF467, ZNF492, ZNF93, ZNG1B, ZNHIT1

Study: GSE107594
